# Slncr1 Over-Expression Melanoma A375 GSE77901 3

Organism: Homo sapiens
Source: Enrichr library RNAseq Automatic GEO Signatures Human
Set type: genes differentially expressed between conditions of a GEO RNA-seq study

Up-regulated or higher (250):
SPECC1L-ADORA2A, VMP1, RP11-726G1.1, TCAF2, KYNU, CCR4, STC1, NPM1P40, NDRG1, EEF1AKMT3, BCAP29, CA9, IL13RA2, NRP2, ASB18, SLITRK6, AMER2, CYSLTR1, P4HA1, FBXW12, GABPB2, CA5A, SCRG1, PLLP, INSIG2,
LPAR4, RP5-994D16.11, TGFBI, PLOD2, RP11-113I24.1, LYPD3, SCARA5, SERPINE2, RP4-701O16.5, ZNF660, FER1L4, SMOC1, CORO7-PAM16, SLC19A4P, POFUT4, H2AC18, IKZF3, RP11-153M7.3, SLC26A2, COL3A1, COL6A3, MTHFD2P1, ZSCAN4, ATP10B, SLC51B,
ITGA2, SEL1L3, SERPINA3, RCAN3, DSC2, ANKHD1-EIF4EBP3, CXCL8, AKR1C1, NPFFR1, SLC25A48, MOB1A, OSMR, TNC, TRMT9B, ANKRD30BP2, MLLT3, PLA2G4B, CMB9-22P13.1, TSPAN13, H3-3A, TMC4, CD47, RP11-93O17.2, KIAA0040, HMGA2,
DPY19L1, MOGAT3, TFPI2, MGST1, ZNF835, FN1, F8A1, ADAM29, PCDH9, IGFBP3, PPEF2, NTM, CCL5, RPS6KA6, FUT2, UCN2, NOL3, DCD, IL11, PLCG2, DPPA4, CDCP1, KCNH6, AC037459.4, CYP4F8,
AK4, HNRNPA1L3, XXBAC-BCX105D18.9, RP11-15G8.1, PMEPA1, STMP1, HNRNPA1P3, RP11-462B18.1, RPL23A, S100A6, PCDHGA10, IGFBP5, MNMIP1, SYTL5, CD74, RPSAP28, GPM6A, AMIGO2, P4HA2, WNT9A, ADAM19, PSG2, SPMIP5, ASAH1, PPIAP22,
KCNK6, AC255361.1, MMP14, SIAE, DUSP4, PPT2-EGFL8, H4C15, CTD-2062F14.2, GPC6, ITGB8, PLA2G4D, RP11-570L14.1, TRPM8, CD109, AHNAK2, RP11-325O24.5, TGFA, GSN, MTRNR2L4, FERMT1, SLC2A3, PDE3B, HILPDA, RP11-38O23.4, IFI30,
NR6A1, RPL10L, PYGB, TLCD2, NCALD, RP11-834C11.12, HLA-DRA, CEBPZOS, BTBD9, PFKFB4, ROCK1P1, HLA-DRB1, TRIM34, SLC39A6, FAM221A, BEND6, MPV17L, CFAP251, DYNLT3, RP4-569D19.5, XPNPEP3, ANGPTL4, GALM, AC008686.1, IGHVII-30-43,
BSND, PCSK1, TRIB2, MOBP, BNIP3, SKINT1L, COL8A1, SKA1, LDHA, INHBA, FAM107A, GPR83, ST8SIA4, HINT3, BNIP3L, RBPJ, KLLN, NRP1, CPM, NRN1, HNRNPA1P54, MARVELD3, RP11-1280N14.3, MTMR9LP, ZBTB8B,
SLC1A1, ENO2, PCYOX1, FTH1, IL24, KCNJ3, PCSK5, ZNF321P, ICAM2, SLC14A1, ZNF280B, CH507-9B2.4, ABHD17C, TMED7, GPRC5A, VLDLR, ALDOC, DCBLD2, IL6, TRIM72, RNF144A, PPFIA4, CD55, MAS1, DNASE1L3,
SHOX, FDXACB1, GPR85, ZNF713, ANK3, AKR1C3, GXYLT2, AICDA, AC090498.1, SORBS2, BUB1B-PAK6, ABCA9, PGK1, SFT2D2, MME, CCL28, SCUBE1, HAPLN1, CACNA1B, TFDP2, HEPACAM, CEMIP, NEFL, GPR155, RP11-428P16.3

Down-regulated or lower (250):
ABL2, AC009022.1, ACTN2, ADIRF, ADM2, ADNP2, AEN, AGAP10P, AJUBA, AKAP8L, ALOXE3, AMBRA1, AMOTL2, ANKHD1, ANKRD33B, ARHGEF28, ARRDC3, ARRDC4, ASNS, ASNSP1, ATF3, ATOSA, BCAR1, BEST1, BHLHE41,
BIRC3, BLTP3A, BSN, BST2, BTG2, C11orf68, CARS1, CCDC174, CCDC181, CCDC9, CCNL1, CCT6A2P, CD22, CD99P1, CEP95, CES2, CHGB, CIART, CLASRP, CNOT12, CNST, COL17A1, COL5A3, CPEB4, CREBRF,
CRY1, CRY2, CSF1, CSRNP1, CTH, CTTNBP2NL, CWC25, CYLD, DAGLB, DBP, DDB2, DDIT3, DEDD, DHX58, DNAI3, DRAP1, DUSP14, DUSP8, EGR1, EGR2, EPC1, EPHX3, EVI2A, FLCN, FNIP1,
FOSB, GADD45A, GARS1, GDAP1, GDF1, H1-0, H1-2, H1-3, H2AC19, H2AC6, H2BC18, H2BC20P, H2BC21, H2BC26, H2BC5, H2BC8, H3C14, H3C15, H4C14, HDAC9, HLF, IER2, IFI27, IFI44L, IFI6,
IFIT3, IFRD1, IKBKE, IL32, IL34, INHBE, INO80, INPP5B, INTS6, IRF1, ISG15, ITGAM, ITPKC, JUNB, KLF10, KLF4, KRT7, LATS2, LIG4, LIMA1, MAP3K14, MMP19, MMRN2, MX1, NEURL3,
NF1P8, NFKB2, NFKBIB, NFKBIE, NFX1, NOCT, NR1D1, NR1D2, NUAK1, NUAK2, OAS1, OAS2, OAS3, OASL, OSGIN1, OTUD3, PCID2, PCLO, PEAR1, PER1, PER2, PER3, PGM5P2, PIK3IP1, PILRB,
PLA2G4C, PLCB4, PLD6, PLEKHM1, PLK2, PMAIP1, PMS2P3, POLR3C, PPM1D, PPP1R15A, PRDM4, PRKAB1, PRPF38B, PTBP2, RBM15, RELB, RIGI, RNF103, RNF111, RNF6, RP1-34B20.21, RP11-542C16.2, RP5-994D16.12, RSRC2, SACK1G,
SERTAD1, SLC12A4, SLC25A25, SLC30A1, SLC3A2, SLC44A2, SLFN12, SMG1P1, SMG1P3, SMG1P5, SNAPC1, SPX, SRA1, SRRT, SYDE2, SYNPO, TAF1D, TEF, TENT5B, TET3, TEX10, TFE3, THUMPD2, TICAM1, TIMM44,
TIPARP, TJAP1, TMEM265, TOGARAM1, TRAF1, TRANK1, TRIML2, TSC22D2, TSPAN2, TUFT1, TUT7, TXNIP, TXNRD2, UAP1L1, UBXN11, UIMC1, USP18, USP36, WASH7P, WDR43, WHAMM, XBP1, XPC, YARS1, YJU2B,
YY1AP1, ZBTB10, ZBTB17, ZBTB2, ZC3H7B, ZFP69B, ZMYM5, ZNF155, ZNF184, ZNF217, ZNF222, ZNF23, ZNF267, ZNF274, ZNF317, ZNF416, ZNF433, ZNF44, ZNF441, ZNF45, ZNF697, ZNF764, ZNF767P, ZNF79, ZNF844

Study: GSE77901
